# methotrexate-5419

Organism: Homo sapiens
Source: Harmonizome dataset CMAP Signatures of Differentially Expressed Genes for Small Molecules
Set type: small molecule perturbation
Association: gene-small molecule associations by differential expression of gene following small molecule perturbation
Measurement: gene expression by microarray

Increased expression (97):
SAT1, ARNT, FAXDC2, GADD45A, CTC1, FBXL7, UPK2, RAD23B, FBXL8, ITPR2, LAMC2, PLXNB3, ATN1, MLN, MDM2, MBD4, FBXO41, CLMN, BHLHE40, DDIT4, ZNF76, DEPTOR, CD44, SLC7A2, LIF,
GRM1, NUPR1, MAFF, PNMA8A, FZR1, HBEGF, ULBP2, RPL35A, JUN, NEAT1, MYB, ATF3, DTNA, A1CF, CNTN1, SESN1, CCDC70, EGR3, EED, PARVA, PPFIBP2, NRP1, MR1, NOX5, CCL2,
FAS, PON1, BTG2, MARK4, WSB1, MST1, AREG, TREX1, CLDN17, METTL3, FSCN1, TCP10L3, MED6, GPR87, BICDL1, SIRT5, KCTD7, EVA1B, COL5A1, POU4F1, GADD45GIP1, PLEKHA2, RASGRF1, PLAU, STK3,
COL14A1, CDKN1A, TNFRSF17, CCN2, RIMS3, KRT16, BTBD8, PHLDA1, TCF7L1, EGR1, WHRN, NACA, ARID1A, LMX1B, PLA2G6, TAP2, KCNK12, CCN1, ABCA7, DUSP4, PCDHGA1, NRP2

Decreased expression (99):
ACSL4 ACTL8 AKAP12 AKIRIN1 ARMC7 ASPM BCL11B BMP4 C1orf159 C9orf40 CARD8 CCNB1 CCNF CCT6B CDC20 CDCA8 CDKN3 CENPE CKS2 CNNM4 CXADR DCUN1D2 DEPDC1 DLGAP5 DUSP2
DZANK1 EGLN2 EGLN3 EHD3 EPHB3 ERN2 ESPL1 FAM204A FRS2 GCNT2 GIT1 GPR19 GRTP1 H1-0 H2AC18 H4C3 HJURP HMMR HOXC5 HSPA2 IDI2-AS1 IFI27 IP6K2 KIF14 KIF20A
KIF23 KIFC1 KMT5A LBR MATK MID1IP1 MKI67 NECTIN3 NFKBIE PCF11 PELP1 PIMREG PLEKHO1 PLK1 PPP6R3 PSRC1 PTTG3P RAB3IL1 RALGPS2 REEP4 RFNG RHBDF2 RNASEL RPL23AP32 SAYSD1
SCAI SLC12A5 SMTN SPRY2 SRGAP2 SYNGR3 TACC3 TBC1D17 TMEM121 TOP2A TPX2 TROAP TUBA3C TXNIP UBE2C UBE2S URGCP VASH2 VGF WDR25 ZC3H3 ZMYM1 ZNF165 ZNF492
